# BRD-A03623303_METOPROLOL TARTRATE_HA1E_6.0_h_10.0_um

Organism: Homo sapiens
Source: Harmonizome dataset LINCS L1000 CMAP Signatures of Differentially Expressed Genes for Small Molecules
Set type: small molecule perturbation
Association: gene-small molecule associations by differential expression of gene following small molecule perturbation
Measurement: gene expression by L1000 assay

Increased expression (92):
1060P11.3, ABLIM1, ADGRF5, ADM, ALOX5, ARG2, ARHGDIB, ASPN, AZGP1, BLNK, CADM1, CAV1, CAV2, CCL4, CD24, CD55, CD74, CD9, CD93, CDC42BPA, CDC50B, CLDN3, CLEC5A, COL11A1, CRABP2,
CTNND1, CXADR, CXCR4, DOCK4, EMP1, FLT1, FUT1, GIMAP6, GNA15, GRB7, H1-2, HBEGF, HLA-DQA1, HLA-DQB1, HSD17B6, IFNAR1, IGL, IRF6, JAG1, KRT15, KRT23, LPAR6, LYPD3, MECOM, MEF2C,
MMP1, MMP10, MPZL2, MTSS1, NEFH, NELL2, NUPR1, P3H2, PECAM1, PEG10, PIK3CA, PLA2G4A, POSTN, PTGER4, PTPRK, RARRES2, RGCC, RGS1, RNASE1, RTN1, RTN2, S100A8, SCGB1D2, SCGB2A2, SDC1,
SLC38A1, ST6GALNAC2, STON1, TACSTD2, TES, TFAP2A, THBS1, TM4SF1, TMEM158, TMEM45A, TPD52, TRDV3, TSPAN12, TYROBP, VEGFA, ZFP36, ZNF395

Decreased expression (38):
ADD3, AMFR, ARPC4, C6orf62, CDH2, CYBA, DCBLD2, DKK1, FEZ2, FOLR1, HMGCS1, HOXC6, HSPA8, HSPD1, IL6ST, LGALS3BP, MACIR, MSRB2, MTA1, MYH10, NAT1, NME4, QDPR, RPS27L, SACS,
SERPINE2, SFRP1, SHCBP1, SORD, SPINK1, SRC, SRPX, SRSF6, STUB1, TGFBR2, TNC, TSPAN3, ZCCHC24
